Organism: Homo sapiens
Source: Enrichr library LINCS L1000 Chem Pert
Set type: genes differentially expressed after treatment with a drug or compound
Resource: https://clue.io/

Up-regulated or higher (30):
- ADGRE5 (adhesion G protein-coupled receptor E5)
- AGR2 (anterior gradient 2, protein disulphide isomerase family member)
- AREG (amphiregulin)
- ATF3 (activating transcription factor 3)
- BTG2 (BTG anti-proliferation factor 2)
- CCN2 (cellular communication network factor 2)
- CD24 (CD24 molecule)
- CDKN1A (cyclin dependent kinase inhibitor 1A)
- CEACAM5 (CEA cell adhesion molecule 5)
- DDC (dopa decarboxylase)
- GATA3 (GATA binding protein 3)
- GDF15 (growth differentiation factor 15)
- GRIA2 (glutamate ionotropic receptor AMPA type subunit 2)
- H1-2 (H1.2 linker histone, cluster member)
- HEPH (hephaestin)
- HSPA6 (heat shock protein family A (Hsp70) member 6)
- IER5 (immediate early response 5)
- LGALS4 (galectin 4)
- MOK (MOK protein kinase)
- NCAM1 (neural cell adhesion molecule 1)
- OLFM4 (olfactomedin 4)
- P4HTM (prolyl 4-hydroxylase, transmembrane)
- PCP4 (Purkinje cell protein 4)
- PLS1 (plastin 1)
- POU2AF1 (POU class 2 homeobox associating factor 1)
- RND3 (Rho family GTPase 3)
- SEL1L3 (SEL1L family member 3)
- TCF4 (transcription factor 4)
- TFF3 (trefoil factor 3)
- TSPAN8 (tetraspanin 8)

Down-regulated or lower (29):
ALDOA, AQP3, BCAT1, CD93, ENO1, FABP5, FN1, GPRC5A, IFITM1, KRT14, KRT17, KRT5, LAPTM4B, LEPR, LPAR6, MT1E, MT1X, MXRA7, NLRP2, NTRK2, PIP, PTHLH, RCBTB2, SELE, SERPINI1,
SLC16A1, SLPI, TRIM29, VEGFA

Set: LJP007 MCF7 24H-AT7867-3.33
